WDR45
Homo sapiens, CM4AI KOLF21J CRISPRi Gene Perturbation Atlas, Harmonizome

Up-regulated genes (259):
RTL9, LRRN4, OR2A25, OR56A4, HHLA2, KIF23, PIK3R6, H3C2, ARMC3, CFAP43, APOA1, PCDHB11, BRICD5, LY6K, PNLIP, EWSR1, SPATA46, TPP2, PHACTR3, ACP7, OR2L2, CLEC1A, SEPTIN14, CLEC6A, AMN,
CSF3R, AGK, SGIP1, SLC4A4, RUFY4, ADGRF4, GMCL2, OR1R1, RASAL3, RAX2, NPIPB13, DSG3, ARSH, C6orf118, SCFD2, UBE2C, LPO, RPP14, MRC1, CTXN2, SLX1B, PRSS53, MORN1, MR1, ZNF664-RFLNA,
PRH2, GPR62, CSF1R, PSAT1, DNAJB13, SIGLEC7, DYNLT4, ATM, CCDC13, ELOC, ATP4B, DUOXA1, RAD9B, ERCC6L2, CCIN, ADRM1, ARHGAP11B, GIMAP4, PLA2G2A, ERAS, PPP1R3C, EGFLAM, GBX2, DYNC2I1, WASHC3,
PTGFR, KCNE1, MXD1, RAMP3, RSAD2, PGLYRP4, MT1M, PDCD2L, WFDC9, HNF1B, KNL1, DLG1, PCDHGA7, DDHD2, ITGA8, KHDC3L, VTN, SPAAR, GHRH, TMPRSS7, SMIM35, HYAL2, FARP1, MYOM2, GNB5,
ANKRD63, DMP1, ABCG5, ADIRF, BTG4, MSC, CD58, LTK, IFNL4, FBXL15, PDZRN4, PHYHD1, CLEC20A, CCDC70, CLEC19A, AVPR1A, ISM2, EHMT1, DNAJC19, RAB44, APOD, ASMT, SHOX2, CCDC154, OR52I2,
GPR12, DOCK1, TMEM151A, KCNN4, RAG1, AIPL1, PADI1, ANKS4B, DNAI7, AMER2, POLR1E, SPN, C9orf57, SOX1, GAD1, CD28, TCF21, SPEGNB, BCDIN3D, TMPRSS4, CBFA2T3, CFHR5, GPR61, SPRR2F, MST1R,
KLHL33, UTS2, OXER1, PHF11, PTK2B, PIWIL1, SRGN, CDCA8, SH3BP4, TMEM100, THRSP, CEACAM20, CRB1, IGFL4, AP1S1, TBCD, CCDC87, ARID1B, TYR, TCF23, MPZL2, C1orf105, FOXA1, BET1L, CMTM5,
CCER2, APOA5, FOXN4, CACNG3, INHBA, TCP11L2, PIBF1, SHCBP1L, GPRASP3, GRB14, NFILZ, AUNIP, SORCS3, PPP1R14C, GLYAT, SGCA, TIPE2, OPTC, CDH13, DNPEP, INPP5K, FOXJ1, FILIP1L, C1orf54, RNASE6,
LHX1, MC1R, KCNS2, DLK1, C22orf42, PATE4, SMLR1, EPB41L2, OR1A1, C1orf185, MOGAT3, OOSP1, RAB5A, HLA-DQA1, TLR7, CDH10, ZNF251, OR52H1, CD177, FOXP1, OSTN, PIP, GREM1, WFDC11, P2RX1,
CLDN34, PHF21B, SAMD7, PRB4, CLCN6, SLC38A1, CYP2E1, BMPR1A, CD164L2, MEOX1, GRIN1, LRRC43, GSDMA, BEND4, KLF4, CLCA4, LOXHD1, TAS2R10, C8orf48, CHRNA1, KLHL1, PKD2L1, TMPRSS5, TTC22, MAPRE3,
S100G, GIPR, MS4A3, PVRIG, ANO3, BPIFB1, REEP4, OAS2, SPX
